Set: CPC004 HT29 6H-proscillaridin a-10.0
Species: Homo sapiens
Database: Enrichr library LINCS L1000 Chem Pert
Set type: genes differentially expressed after treatment with a drug or compound
Resource: https://clue.io/

Up-regulated or higher (115):
- CA4 (carbonic anhydrase 4)
- DSG2 (desmoglein 2)
- AQP1 (aquaporin 1 (Colton blood group))
- APOO (apolipoprotein O)
- HNF4G (hepatocyte nuclear factor 4 gamma)
- AP1S2 (adaptor related protein complex 1 subunit sigma 2)
- NALF1 (NALCN channel auxiliary factor 1)
- C1QA (complement C1q A chain)
- ARHGAP35 (Rho GTPase activating protein 35)
- SGCB (sarcoglycan beta)
- C1QB (complement C1q B chain)
- NUSAP1 (nucleolar and spindle associated protein 1)
- DRD1 (dopamine receptor D1)
- FGA (fibrinogen alpha chain)
- LAP3 (leucine aminopeptidase 3)
- DDAH2 (DDAH family member 2, ADMA-independent)
- CTRL (chymotrypsin like)
- EPPK1 (epiplakin 1)
- HDAC6 (histone deacetylase 6)
- GTSE1 (G2 and S-phase expressed 1)
- FAM234B (family with sequence similarity 234 member B)
- ATP5F1D (ATP synthase F1 subunit delta)
- EPS8L1 (EPS8 signaling adaptor L1)
- HLF (HLF transcription factor, PAR bZIP family member)
- RBM6 (RNA binding motif protein 6)
- FDFT1 (farnesyl-diphosphate farnesyltransferase 1)
- ATP6V1C1 (ATPase H+ transporting V1 subunit C1)
- ARHGAP28 (Rho GTPase activating protein 28)
- MAP3K7 (mitogen-activated protein kinase kinase kinase 7)
- KIF5C (kinesin family member 5C)
- SSBP2 (single stranded DNA binding protein 2)
- DDX28 (DEAD-box helicase 28)
- HNRNPAB (heterogeneous nuclear ribonucleoprotein A/B)
- HPRT1 (hypoxanthine phosphoribosyltransferase 1)
- UBQLN2 (ubiquilin 2)
- ZNF148 (zinc finger protein 148)
- GZMA (granzyme A)
- CARMIL1 (capping protein regulator and myosin 1 linker 1)
- LRRC14 (leucine rich repeat containing 14)
- EVL (Enah/Vasp-like)
- FBXW10B (F-box and WD repeat domain containing 10B)
- PNMA2 (PNMA family member 2)
- CCR9 (C-C motif chemokine receptor 9)
- EP400 (E1A binding protein p400)
- MLNR (motilin receptor)
- CACNG4 (calcium voltage-gated channel auxiliary subunit gamma 4)
- ARHGAP33 (Rho GTPase activating protein 33)
- GOLGA1 (golgin A1)
- PGRMC1 (progesterone receptor membrane component 1)
- APMAP (adipocyte plasma membrane associated protein)
- DKK3 (dickkopf Wnt signaling pathway inhibitor 3)
- SH3BP5 (SH3 domain binding protein 5)
- NOS3 (nitric oxide synthase 3)
- DUSP5 (dual specificity phosphatase 5)
- NABP1 (nucleic acid binding protein 1)
- FAM149B1 (family with sequence similarity 149 member B1)
- CLCN7 (Cl-/H+ antiporter 7)
- BTG3 (BTG anti-proliferation factor 3)
- CBFA2T2 (CBFA2/RUNX1 partner transcriptional co-repressor 2)
- CXCL13 (C-X-C motif chemokine ligand 13)
- PAIP1 (poly(A) binding protein interacting protein 1)
- ARHGEF3 (Rho guanine nucleotide exchange factor 3)
- IKBKE (inhibitor of nuclear factor kappa B kinase subunit epsilon)
- ADAMTS7 (ADAM metallopeptidase with thrombospondin type 1 motif 7)
- CHD8 (chromodomain helicase DNA binding protein 8)
- ABCA5 (ATP binding cassette subfamily A member 5)
- AMDHD2 (amidohydrolase domain containing 2)
- PRKAG2 (protein kinase AMP-activated non-catalytic subunit gamma 2)
- BAZ2A (bromodomain adjacent to zinc finger domain 2A)
- APOE (apolipoprotein E)
- BAHCC1 (BAH domain and coiled-coil containing 1)
- MAP3K3 (mitogen-activated protein kinase kinase kinase 3)
- RAC2 (Rac family small GTPase 2)
- CA12 (carbonic anhydrase 12)
- NAXD (NAD(P)HX dehydratase)
- ATP11A (ATPase phospholipid transporting 11A)
- TMEM230 (transmembrane protein 230)
- AKR1B1 (aldo-keto reductase family 1 member B)
- ICOS (inducible T cell costimulator)
- ASIC2 (acid sensing ion channel subunit 2)
- AURKA (aurora kinase A)
- HOXA1 (homeobox A1)
- CDC14B (cell division cycle 14B)
- ANGPTL2 (angiopoietin like 2)
- EN1 (engrailed homeobox 1)
- GLP2R (glucagon like peptide 2 receptor)
- CLN5 (CLN5 lysosomal BMP synthase)
- DDIT4 (DNA damage inducible transcript 4)
- AK2 (adenylate kinase 2)
- GPR107 (G protein-coupled receptor 107)
- ATP2B1 (ATPase plasma membrane Ca2+ transporting 1)
- APOC1 (apolipoprotein C1)
- FAM153A (family with sequence similarity 153 member A)
- F8 (coagulation factor VIII)
- HOMER2 (homer scaffold protein 2)
- UTP14A (UTP14A small subunit processome component)
- HCG4B (HLA complex group 4B)
- AP1S1 (adaptor related protein complex 1 subunit sigma 1)
- BCLAF1 (BCL2 associated transcription factor 1)
- MIS18A (MIS18 kinetochore protein A)
- FRY (FRY microtubule binding protein)
- HEMK1 (HemK methyltransferase 1, mitochondrial release factors N(5)-glutamine)
- EDEM3 (ER degradation enhancing alpha-mannosidase like protein 3)
- ARRB2 (arrestin beta 2)
- AASS (aminoadipate-semialdehyde synthase)
- CD44 (CD44 molecule (IN blood group))
- IL4R (interleukin 4 receptor)
- BATF (basic leucine zipper ATF-like transcription factor)
- CACNG5 (calcium voltage-gated channel auxiliary subunit gamma 5)
- ST6GAL1 (ST6 beta-galactoside alpha-2,6-sialyltransferase 1)
- IL13RA1 (interleukin 13 receptor subunit alpha 1)
- ADA2 (adenosine deaminase 2)
- BIN1 (bridging integrator 1)
- LOX (lysyl oxidase)
- CCL19 (C-C motif chemokine ligand 19)

Down-regulated or lower (38):
PPFIBP2, PCLAF, KRT4, ICAM3, ART3, AMBN, TOX4, GABBR1, PRR5, HHLA1, IGHM, OXCT1, LHX1, FEV, BNIP3L, CYP2E1, HSPH1, NT5DC2, SHB, ABHD6, ITGB4, CAPNS1, AFM, CENPC, ITPK1,
ETF1, DRAP1, CBLL1, GNB1, ANKRD2, MELK, SIRAL2, BLMH, EML3, SNHG20, COPB2, JMJD6, DNAJC4
